Set: sulfamethizole-6272
Species: Homo sapiens
Database: Harmonizome dataset CMAP Signatures of Differentially Expressed Genes for Small Molecules
Set type: small molecule perturbation
Association: gene-small molecule associations by differential expression of gene following small molecule perturbation
Measurement: gene expression by microarray

Increased expression (100):
HOMER3, WDR62, PCDHA3, SKA1, OSGIN2, LRRC41, SPPL2B, RIF1, NPPA, IL6ST, PPP2R3A, ATP2B2, DVL3, PKD1, OMG, MST1, KIAA0930, MFAP2, QTGAL, MMP2, MRPL41, RNF122, FGFR1, ARL3, TFR2,
CALD1, CTDP1, TBCD, ARR3, TRABD, TTLL7, DIO2, LRRFIP1, RCAN1, KCNQ3, FBXO9, SPHK2, OSBPL7, SLC15A2, FNTB, ZNF573, SUGP1, HEXA, ACADSB, PDE5A, LRRC61, MECP2, PDGFD, ADH1A, PLCB1,
RBM8A, MAP2K5, KCNF1, DLC1, SLC4A4, ADAM22, ZNF324, TRIM5, ATRX, GNAZ, OR1D2, AVL9, POLG, FAM169A, CALHM2, ANGPT1, DTX2P1-UPK3BP1-PMS2P11, MAP2K7, B3GNT3, ONECUT2, NDUFB8, CLN5, GK, CLCN7, ENTPD1,
SNAPC2, ALMS1, ARVCF, SCAPER, MAP4, SLC43A3, TSC22D3, BAIAP3, BRS3, ARHGDIB, RNF19B, NCAPH2, TTLL5, FN1, S100A13, SBNO2, ASPH, ABCA7, ADAM5, SCG2, NRSN2, NMT2, CEACAM6, C1QTNF1, H2AC14

Decreased expression (99):
- AHCTF1 (AT-hook containing transcription factor 1)
- ALOX12P2 (arachidonate 12-lipoxygenase pseudogene 2)
- ARHGAP11A (Rho GTPase activating protein 11A)
- ATP11B (ATPase phospholipid transporting 11B (putative))
- AXIN1 (axin 1)
- BBS7 (Bardet-Biedl syndrome 7)
- BICRA (BRD4 interacting chromatin remodeling complex associated protein)
- C5 (complement C5)
- C6orf47 (chromosome 6 open reading frame 47)
- CBX4 (chromobox 4)
- CCDC88C (coiled-coil and HOOK domain protein 88C)
- CDK5RAP2 (CDK5 regulatory subunit associated protein 2)
- CDKL3 (cyclin dependent kinase like 3)
- CFD (complement factor D)
- CHCHD3 (coiled-coil-helix-coiled-coil-helix domain containing 3)
- CHST11 (carbohydrate sulfotransferase 11)
- CLASP1 (cytoplasmic linker associated protein 1)
- CLCN5 (Cl-/H+ antiporter 5)
- CLN6 (CLN6 transmembrane ER protein)
- CNNM4 (cyclin and CBS domain divalent metal cation transport mediator 4)
- CORO1A (coronin 1A)
- DBR1 (debranching RNA lariats 1)
- DNAJB2 (DnaJ heat shock protein family (Hsp40) member B2)
- DRC8 (dynein regulatory complex subunit 8)
- EGLN3 (egl-9 family hypoxia inducible factor 3)
- ELOVL4 (ELOVL fatty acid elongase 4)
- ERCC5 (ERCC excision repair 5, endonuclease)
- EVPL (envoplakin)
- EXOC5 (exocyst complex component 5)
- FBXO46 (F-box protein 46)
- FGD6 (FYVE, RhoGEF and PH domain containing 6)
- FKBP10 (FKBP prolyl isomerase 10)
- FKBP5 (FKBP prolyl isomerase 5)
- FUZ (fuzzy planar cell polarity protein)
- GADD45G (growth arrest and DNA damage inducible gamma)
- GCA (grancalcin)
- GCC2 (GRIP and coiled-coil domain containing 2)
- GFOD1 (Gfo/Idh/MocA-like oxidoreductase domain containing 1)
- GLCE (glucuronic acid epimerase)
- GNG4 (G protein subunit gamma 4)
- H1-3 (H1.3 linker histone, cluster member)
- HIVEP1 (HIVEP zinc finger 1)
- HOXC11 (homeobox C11)
- HSD17B1 (hydroxysteroid 17-beta dehydrogenase 1)
- IMPACT (impact RWD domain protein)
- INPP5A (inositol polyphosphate-5-phosphatase A)
- INSIG2 (insulin induced gene 2)
- INTS11 (integrator complex subunit 11)
- IRF6 (interferon regulatory factor 6)
- KBTBD4 (kelch repeat and BTB domain containing 4)
- KMT5A (lysine methyltransferase 5A)
- L2HGDH (L-2-hydroxyglutarate dehydrogenase)
- LZTR1 (leucine zipper like post translational regulator 1)
- MAP3K14 (mitogen-activated protein kinase kinase kinase 14)
- MDN1 (midasin AAA ATPase 1)
- METTL16 (methyltransferase 16, RNA N6-adenosine)
- METTL2B (methyltransferase 2B, tRNA N3-cytidine)
- MRM1 (mitochondrial rRNA methyltransferase 1)
- NOTCH1 (notch receptor 1)
- OCEL1 (occludin/ELL domain containing 1)
- PARD6A (par-6 family cell polarity regulator alpha)
- PBLD (phenazine biosynthesis like protein domain containing)
- PIGA (phosphatidylinositol glycan anchor biosynthesis class A)
- PIGZ (phosphatidylinositol glycan anchor biosynthesis class Z (Gwada blood group))
- POTEKP (POTE ankyrin domain family member K, pseudogene)
- PYCR3 (pyrroline-5-carboxylate reductase 3)
- QTRT1 (queuine tRNA-ribosyltransferase catalytic subunit 1)
- RIPK1 (receptor interacting serine/threonine kinase 1)
- RPL13P5 (ribosomal protein L13 pseudogene 5)
- RWDD3 (RWD domain containing 3)
- SCGB2A2 (secretoglobin family 2A member 2)
- SGPP1 (sphingosine-1-phosphate phosphatase 1)
- SLC16A6 (solute carrier family 16 member 6)
- SLC20A2 (solute carrier family 20 member 2)
- SLC35E3 (solute carrier family 35 member E3)
- SLC46A3 (solute carrier family 46 member 3)
- SLC68A1 (solute carrier family 68 member 1)
- TANC2 (tetratricopeptide repeat, ankyrin repeat and coiled-coil containing 2)
- TBC1D31 (TBC1 domain family member 31)
- TDRD7 (tudor domain containing 7)
- THOP1 (thimet oligopeptidase 1)
- TIMM50 (translocase of inner mitochondrial membrane 50)
- TM7SF3 (transmembrane 7 superfamily member 3)
- TMED7 (transmembrane p24 trafficking protein 7)
- TNRC6B (trinucleotide repeat containing adaptor 6B)
- TOP6BL (TOP6B like initiator of meiotic double strand breaks)
- TPST2 (tyrosylprotein sulfotransferase 2)
- TRMT1L (tRNA methyltransferase 1L)
- TRMU (tRNA mitochondrial 2-thiouridylase)
- TTC23 (tetratricopeptide repeat domain 23)
- TUBA3C (tubulin alpha 3c)
- UBE2L6 (ubiquitin conjugating enzyme E2 L6)
- UBXN2B (UBX domain protein 2B)
- WLS (Wnt ligand secretion mediator)
- XAB2 (XPA binding protein 2)
- ZDHHC4 (zDHHC palmitoyltransferase 4)
- ZNF248 (zinc finger protein 248)
- ZNF280D (zinc finger protein 280D)
- ZNF552 (zinc finger protein 552)
